GSE171837 3 V 2 BORTEZOMIB MOUSE
Mus musculus, Enrichr library RummaGEO DrugPerturbations 2025

Study: GSE171837
Set type: genes differentially expressed after treatment with a drug or compound
Resource: https://rummageo.com/

Up-regulated or higher (1142):
Aagab Abhd14b Abhd6 Abraxas1 Acads Acbd7 Acot13 Acp1 Acsl5 Acta1 Actn2 Actr10 Acyp1 Adamts10 Adgrl2 Adnp Aff1 Agbl3 Ajm1 Ak8 Akr1b1 Aldoc Alg2 Alg5 Alg6
Alkbh1 Alkbh3 Alkbh7 Anapc16 Angptl6 Ankrd2 Ankrd37 Ankrd49 Ankrd55 Ankzf1 Apbb1 Apip Apoe Arhgef25 Arl1 Arl5c Arln Arpc1a Arpc5 Arpc5l Arsg Asah1 Asb2 Asb5 Ascc1
Asdurf Atg12 Atg4a Atg5 Atosa Atox1 Atp2a1 Atp5f1c Atp5f1e Atp5if1 Atp5mg Atp5mj Atp5pd Atp5po Atp6v0b Atpaf1 Atraid Auh Avpi1 Awat2 Azin2 B4gat1 B9d1 B9d2 Bad
Bambi Bbip1 Bbs10 Bbs7 Bcl2l13 Bcl7a Bet1 Bfar Birc2 Bivm Bloc1s1 Bloc1s2 Bloc1s5 Blvra Bmf Bnip3 Bnip3l Bpgm Bphl Brdt Brinp2 Brk1 Btf3 Btf3l4 Btg2
Bud31 C1d C1qtnf3 C6 Cacna1g Cacnb3 Calcoco1 Camk1 Camk2a Capn5 Capza1 Ca3 Casq1 Cbr1 Cbx7 Cby1 Ccdc107 Ccdc117 Ccdc126 Ccdc141 Ccdc163 Ccdc17 Ccdc188 Ccdc28a Ccdc32
Ccdc90b Ccn3 Ccnb1 Ccnb2 Ccndbp1 Ccne2 Ccng1 Ccng2 Cct4 Cd302 Cd320 Cd47 Cd48 Cd5l Cd83 Cd99l2 Cdc16 Cdc25b Cdc42se2 Cdk1 Cdk5rap1 Cdk7 Cdkn1b Cebpzos Cep20
Cep57 Cep68 Cfap20dc Cfap68 Cfap74 Cfd Cfh Cgrrf1 Chac1 Chac2 Chchd1 Chchd7 Chek2 Chmp2a Chrac1 Chrnb1 Chst3 Chsy3 Churc1 Ciao2a Ciao2b Cib2 Ciita Cilp Cimap2
Cinp Cisd2 CIST1 Ckm Ckmt2 Clec12a Clec7a Cln5 Clns1a Clybl Cnbp Cnih1 Cnpy2 Cntnap1 Coa3 Coa4 Coa6 Coa8 Coil Col11a2 Col20a1 Commd1 Commd2 Commd3 Commd6
Cops3 Cops4 Cops5 Cops9 Coq3 Coq8a Coq9 Coro2b Cox19 Cox4i1 Cox5b Cox6b1 Cox7a2 Cox7a2l Cox7b Cox7c Cpq Cpxm2 Cr1l Crbn Creb3l2 Crebl2 Creg1 Cript Crk
Crot Crygn Cryz Cryzl1 Csde1 Csrp3 Cth Ctse Ctso Cxcl13 Cxcl14 Cxcr4 Cyb561a3 Cyb5a Cyb5r1 Cyba Cyp27a1 CYP2F1 Dars1 Dbi Dclk2 Dcph1 Ddb2 Ddost Ddt
Ddx17 Derl3 Dffb Dgkq Dhfr Dhx32 Dhx57 Dimt1 Dnajc15 Dnajc24 Dnase1l1 Gpt Dph3 Dpt Dpy19l4 Dpy30 Dpys Dpysl5 Dtl Dtna Dtymk Dusp19 Dusp22 Dut Dyrk1b
Eaf2 Ech1 Echs1 Ect2l Edn2 Eef1a1 Eef1b2 Eef1e1 Eif2d Eif2s1 Eif3e Eif3h Eif3i Eif3m Eif4b Eif4e2 Elf1 Elof1 Emc4 Emc7 Emd Eme2 Eno3 Enpp2 Ensa
Eny2 Epn2 Erbb3 Ergic3 Erh Ern1 Erp29 Etfa Evi2a Exd2 Exoc6b Extl1 Fam162a Fam168a Fam171b Fam174a Fam216a Fam221a Fam241b Fanci Fastkd2 Faxc Fbxl12 Fbxl20 Fbxl3
Fbxl4 Fbxo10 Fbxo25 Fbxo44 Fbxo9 Fcrl2 Fcrla Fdxacb1 Fech fh Fhit Fhl1 Fhod3 Filip1 Fkbp11 Flnc Fmc1 Fmo1 Fmod Fn3k Fndc1 Fnta Foxm1 Fpgt Frmpd1
Frmpd2 Ftsj1 Fundc1 Fundc2 Fut1 Fut8 Fxn Fyttd1 Gabarapl2 Gabra4 Gatb Gdpd2 Gdpd3 Ggt7 Ghitm Gins2 Gins4 Gli1 Gli2 Glp1r Glrx3 Glt8d1 Gmnn Gne Gng7
Gnpat Gnpnat1 Golga7 Gpn3 Gpr155 Gprc5b Gpx1 Gpx4 Grhl3 Grm3 Grpel1 Grpel2 Gse1 Gstz1 Gtf2a2 Gtf3a Ngb Gucd1 Gzf1 H2az1 H2az2 H3-3A Hagh Harbi1 Hars2
Haus1 Haus2 Hax1 Hbp1 Ppox Hdac11 Hdac6 Hddc2 Hdhd5 Hdlbp Hebp1 Herpud1 Hexb Hfe Hint1 Hint3 Hipk1 HLA-DMA HLA-DOB HLA-DQA1 Hmbs Hmgcl Hmgn1 Hmgn2 Hnmt
Hnrnpk Hoga1 Hoxb13 Hprt1 Hsbp1 Hscb Hsd17b10 Hsd3b7 Hspa13 Hspa8 Hspb7 Hspe1 Idh3b Idnk Ifnlr1 Ift20 Ift46 Ift52 Igbp1 Igf1 Igfbp2 Il15 Il16 Il1b Il23r
Il5ra Il6st Ilk Immp1l Impa2 Ing4 Inhbe Inpp5j Insig1 Insig2 Insl6 Ints12 Ipp Irak1bp1 Irf4 Irgq Isca2 Ism1 ISOC2 Itgae Itgb1bp1 Jagn1 Jarid2 Jchain Kansl1
Kat8 Kbtbd12 Kbtbd4 Kcmf1 Kcne3 Kcnh5 Kcnj10 Kdm3a Kdm3b Kdsr Khk Mpp1 Kif24 Kifbp Klhdc2 Klhl24 Knstrn Lage3 Lamtor3 Lamtor5 Lancl1 Lax1 Lca5 Lgals4 Lipt2
Lman1l Lmbr1 Lnp1 Lpcat2 Lrrc17 Lsm1 Ltap1 Lum Luzp2 Ly6d Lyrm2 Lyrm9 M6pr Mad2l1 Maf1 Malsu1 Man1b1 Map1lc3b Map3k3 Map3k8 Marchf8 Marco Mat2b Matcap2 Matn1
Mb Mbip Mboat2 Mcee Mcfd2 Mcoln2 Mcrip1 Mdh1 Mdp1 Mea1 Med21 Med31 Med6 Mesd Metap1d Mettl23 METTL2A Mettl5 Mff Mfsd8 Mgst1 Micos13 Mix23 Mkks Mlh3
Mlxipl Mocs2 Mospd1 Mospd2 Mpg Mpst Mpv17l2 Mr1 Mrpl11 Mrpl13 Mrpl14 Mrpl16 Mrpl19 Mrpl21 Mrpl3 Mrpl30 Mrpl32 Mrpl33 Mrpl41 Mrpl46 Mrpl48 Mrpl50 Mrpl53 Mrpl57 Mrps17
Mrps23 Mrps24 Mrps33 Mrps34 Ms4a7 Mtch2 Mtfr1 Mtmr2 Mtmr3 Mtrf1 Mturn Mxd4 Mybpc1 Myh1 Myh2 Myh6 Myl1 Myl2 Mylpf Myo1h Myo5c Myoz1 Mzb1 Mzt1 Naa20
Naca Napsa Narf Natd1 Naxe Nbea Ncapd3 Ncr1 Ndfip2 Ndrg2 Ndufa11 Ndufa7 Ndufaf5 Ndufb1 Ndufb2 Ndufb3 Ndufb4 Ndufb5 Ndufb6 Ndufb8 Ndufb9 Ndufc2 Ndufs4 Ndufv2 Ndufv3
Negr1 Nek7 Neu2 Ngfr Ngrn Nip7 Nipal3 Nipsnap2 Nit2 Nkiras2 Nme3 Nmnat3 Noct Nop10 Nop56 Nopchap1 Nox1 Nphp1 Npy4r Nqo2 Nr1d2 Tec Nsmce1 Nsmce4a Nt5c
Nt5c3b Nt5dc1 Ntng1 Nubp1 Nudt1 Nudt13 Nudt16 Nudt19 Nudt2 Nudt5 Nudt6 Nup35 Nup37 Nxt2 Ociad1 Ocln Ogn Oip5 Oosp1 Ormdl1 Ormdl2 Osgep Ostn Oxct1 Oxld1
Oxr1 P4hb Padi4 Pafah1b3 Paip2 Paip2b Papln Pbk Pcca Pcgf1 Pcmt1 Pcmtd2 Pcna Pcyox1 Pdcd10 Pdcd2l Pdcd6 Pde6d Pdgfc Pdk2 Pdpr Pdzd11 Pdzk1ip1 Pet100 Pex13
Pex26 Pex5l Pex7 Pfdn5 Pfkfb1 Pfkm Pfn4 Pgam2 Pigf Pgrmc1 Phb1 Phpt1 Phyhd1 Pigc Pigh Pigp Pigx Pih1d2 Pla1a Pla2g4a Plaat3 Plekhf1 Pls1 Pmpcb Pno1
Pnrc2 Poldip2 Polr1d Polr2d Polr2j Polr2k Pon2 Pon3 Ppcdc Ppcs Ppfia4 Ppia Ppib Ppih Ppil3 Ppip5k1 Ppm1a Ppp1ca Ppp1r8 Ppt1 Pradc1 Prdm1 Prdx2 Prdx4 Prim1
Prkag1 Prkcz Prkra Prmt7 Prpf40b Prr29 Prrg4 Psat1 Psma5 Psma6 Psma7 Psmc3ip Psmd10 Psmd14 Psmg4 Pstk Ptdss2 Ptgr2 Ptprs Ptrh2 Pts Pvalb Pyurf Rab3d Rab3gap1
Rab5b Rab9 Rack1 Rad51ap1 Ralgps2 Ranbp6 Rasgef1a Rbbp4 Rbm7 Rcbtb2 Rchy1 Rcl1 Rdh14 Rdm1 Reep5 Reln Retreg3 Rev1 Rexo2 Rfc3 Rfc4 Rgs10 Rhebl1 Rhobtb3 Rint1
Rmdn1 Rnase6 Rnf121 Rnf13 Rnf7 Robo2 Rorc Rpa3 Rpain Rpl10 Rpl10a Rpl13 Rpl13a Rpl14 Rpl15 Rpl17 Rpl19 Rpl22 Rpl22l1 Rpl24 Rpl26 Rpl27a Rpl3 Rpl32 Rpl34
Rpl35 Rpl35a Rpl36 Rpl39 Rpl41 Rpl5 Rpl6 Rpl7 Rpl7a Rpl7l1 Rpl9 Rplp0 Rpp14 Rprd1a Rps10 Rps11 Rps13 Rps14 Rps15a Rps16 Rps18 Rps19 Rps23 Rps24 Rps25
Rps27a Rps27l Rps3 Rps3a1 Rps4x Rps5 Rps6 Rps7 Rps8 Rps9 Rpsa Rtraf Rwdd2a S100pbp Sap30bp Sar1b Saysd1 Sccpdh Scfd1 Scn4a Sdf2 Sdf4 Sdhaf2 Sdhaf3 Sdhd
Sec11a Sec11c Sec13 Sec14l2 Sec22a Sec31b Sec61b Sec61g Selenof Selenok Selenop Selenot Senp5 SERHL2 Serinc3 Serinc5 Serp1 Sesn1 Sf3b6 Sfrp1 Sft2d2 Sgo1 Shld1 Shld3 SI
Ska1 Skap2 Skic8 Skp1 Slamf6 Slc16a5 Slc25a14 Slc25a17 Slc25a5 Slc30a6 Slc31a1 Slc33a1 Slc35a5 Slc35b2 Slc35b3 Slc35d2 Slc35f5 Slc38a6 Slc46a3 Slc49a4 Slc60a1 Slc9a7 Slirp Smad3 Smad4
Smim14 Smim15 Smim20 Smim7 Smpx Smug1 Snap29 Snn Snrnp25 Snrpg Sntg2 Snx1 Snx12 Sord Spag6 Spata6 Spc24 Spcs1 Spcs2 Spg21 Spice1 Spred3 Spryd4 Sptssa Srcin1
Srp14 Srpk3 Srsf7 Ssna1 Sspn Ssr4 Ssu72 St7l Stab2 Stard3nl Stard5 Stk16 Strc Stx17 Stx5a Sumo1 Supt4a Swi5 Synm Sypl2 Syt3 Taf1b Tafazzin Tagln Tank
Tbca Tbrg1 Tbx15 Tcap Tcea1 Tceal7 Tceanc Tcn2 Tecta Tefm Tesk2 Tfb1m Tfdp2 Tfec Tfrc Tg Tgds Tgif2 Thap12 Thnsl1 Thtpa Thumpd3 Tial1 Timcc Timm21
Timm8b Tinag Tjp3 Tk2 Tm2d1 Tm2d2 Tm2d3 Tma7 Tmco1 Tmed2 Tmem106b Tmem126a Tmem132b Tmem141 Tmem147 Tmem154 Tmem177 Tmem18 Tmem183a Tmem190 Tmem208 Tmem223 Tmem234 Tmem237 Tmem242
Tmem254 Tmem38a Tmem42 Tmem50a Tmem59 Tmem60 Tmem70 Tmem9 Tmsb4x Tmtc4 Tmub2 Tnnc2 Tnni2 Tnnt3 Tomm20 Tomm5 Tomm7 Tor1a Tpd52l2 Tprg1l Trappc10 Trappc3 Trh Triap1 Trim23
Trmt10b Trmt2b Trnt1 Trp53inp1 Trpc1 Trpc6 Trpm4 Trub2 Tsc22d1 Tsen15 Tspan1 Tspan31 Tspan32 Tspoap1 Tssk3 Ttn Ttyh1 Tubd1 Tubgcp3 Tubgcp5 Tvp23b Txndc11 Txnip Tyw5 Uba2
Uba3 Ube2b Ube2t Ubl3 Ubr7 Ubxn6 Ucn Ufc1 Ulbp1 Umad1 Umodl1 Unc50 Uprt Uqcc1 Uqcc2 Uqcr10 Uqcrc2 Uqcrh Uqcrq Urod Uros Use1 Usp3 Vamp1 Vamp3
Vamp5 Vav3 Vcf2 Vhl Vma12 Vmp1 Vps26c Vps29 Vps35 Vti1b Washc3 Wdr45 Wdr45b Wdr5b Wif1 Wnt6 Xtbd1 Yars2 Ypel3 Ythdc2 Zc2hc1a Zcwpw1 Zdhhc14 Zfand1 Zfand2b
Zfand4 Zfp128 Zfp277 Zfp3 Zfp467 Zfp637 Zfp672 Zfr2 Zfyve19 Zfyve28 Zkscan14 ZNF221 ZNF25 ZNF606 ZNF646 Znhit3 Zscan26

Down-regulated or lower (1042):
2900026A02Rik a A4galt Abcc9 Ablim1 Acin1 Acod1 Acp3 Actb Actr2 Adam12 Adam19 Adam8 Adamts12 Adamts9 Adarb2 Adcy10 Adcy4 Adgrf5 Adgrg5 Adgrl4 Adra2b Aebp2 Aftph Agap2
Aggf1 Ahctf1 Ahnak Akap14 Akap5 Akap9 Akirin2 Akna Alcam Alkbh5 Alox12 Alox5ap Amer1 Amotl1 Angpt2 Angptl2 Ank3 Ankrd12 Ankrd17 Ankrd28 Anks1b Anp32a Anp32b Anp32e Anxa2
Anxa4 Anxa5 Apaf1 Apbb1ip Apbb2 Aplnr Aplp2 Apobr Apod Arf5 Arf6 Arhgap26 Arhgap30 Arhgap31 Arhgef10l Arhgef3 Arhgef37 Arid5b Arl4d Arl6ip1 Arsb Art3 Asb13 Asb15 Atp10a
Atp1a3 Atp1b3 Atp2a2 Atp2b1 Atp2b4 Atp6ap2 Atp6v0c Atp6v1d Atp8b4 Atxn1 Atxn7l1 Avpr1a B3glct B3gnt3 B3gnt5 B4galnt1 B4galnt4 Bag3 Barx2 Baz1a Bcat1 Bcl11b Bcl3 Bcl6 Bdh1
Bend3 Bend4 Bgn Bhlhe40 Bicc1 Bicd1 Bicd2 Birc6 Bltp3b Bmp2 Bptf Brd4 Bst1 Btg1 C3ar1 C5ar1 Ca13 Ca5b Cables1 Cabp7 Cachd1 Cacna1b Cacng1 Cacng5 Cald1
Calr Camk2d Camk4 Capn2 Cav1 Cavin1 Cavin3 Cblb Ccdc191 Ccdc25 Ccdc80 Ccdc88c Ccl2 Ccr2 Cct8 Cd14 Cd160 Cd180 Cd2 Cd200 Cd247 Cd248 Cd27 Cd274 Cd28
Cd300lf Cd300lg Cd38 Cd3d Cd3e Cd3g Cd5 Cd72 Cd80 Cd8a Cd8b1 Cd93 Cd96 Cdc42bpa Cdc42ep3 Cdca7l Cdh17 Cdh5 Cdk14 Cdk15 Cdk5r1 Cdk6 Cdr2l Cebpb Celf1
Celf2 Celf6 Celsr1 Cenpe Cers6 Cfl1 Cgas Ch25h Chd4 Chd7 Chga Chic1 Chmp4b Chst11 Chsy1 Cibar1 Cimip5 Ckap4 Clec14a Clmp Cmpk2 Cnga1 Cnn3 Coa5 Col15a1
Col1a1 Col1a2 Col4a1 Col4a2 Col5a1 Col5a2 Col5a3 Col6a3 Copb2 Cp Cpa3 Cpa6 Cpe Cpne2 Cpxm1 Crebbp Crmp1 Crybg1 Csf1 Csnk2a1 Cspg5 Cst7 Ctla4 Ctsw Cwh43
Cxcl9 Cxcr2 Cxcr6 Cxxc4 Cyp4b1 Cyria Cysltr2 Cyyr1 Dab2 Daxx Dclk1 Ddr2 Dek Dennd1c Dennd4a Dgkh Dhcr24 Dhx58 Dhx9 Diaph1 Dicer1 Dkc1 Dkk2 Dnaaf1 Dnaja2
Dnajc2 Dnajc21 Dnajc7 Dock5 Dpp4 Dpy19l3 Dpysl2 Dpysl3 Dusp1 Dusp5 Dync1i2 Eaf1 Ebf1 Ebf2 Ebna1bp2 Efhd2 Efnb2 Egln3 Ehd3 Ehd4 Eid3 Eif2ak2 Eif4e3 Eif5b Elmo1
Elovl6 Emcn Emp1 Enc1 Enpep Eomes Epas1 Epha5 Epsti1 Erg Ero1a Errfi1 Esam Esf1 Esm1 Evi2b Ewsr1 Ext1 F2r F2rl2 F7 Fam107b Fam124a Fam174b Fam178b
Fam241a Fam3c Farp1 Farsb Fasl Fbl Fbxl14 Fcer1g Fcho1 Fermt3 Fgf6 Fgfbp3 Fgfr1 Fgl2 Fkbp1a Flt1 Flt4 Fmnl1 Fmo2 Fmo4 Fn1 Fnbp1 Fnip2 Fos Fosb
Fosl2 Frmd4a Fry Fryl Fstl4 Ftsj3 Fus Fut7 Fxyd4 Fxyd5 Fyb1 Gadd45g Galnt12 Galnt3 Galnt6 Gar1 Gata2 Gata3 Gcg Gcnt1 Rgs16 Gemin4 Gfm1 Ggta1 Ghdc
Gimap4 Gimap8 Gipc3 Gipr Gja1 Gja5 Gldc Glipr1 Glipr2 Glrx Gmnn Gnai2 Gnb4 Gng2 Gpatch4 Gpr132 Gpr171 Gpr174 Gpr18 Gpr35 Gpr4 Gpr65 Gpr68 Gpsm3 Gpx3
Grap2 Grem1 Grik2 Grin1 Gtpbp4 Gsr Gxylt1 Gxylt2 Gypc Gzmb Gzmk Hacd1 Hars1 Has1 Haus8 Havcr2 Hcar1 Hck Hdgf Heatr4 Helz2 Herc3 Herc6 Hhat Hirip3
Hk2 Hlx Hmga2 Hnrnpa2b1 Hnrnpa3 Hnrnpab Hnrnpd Hnrnpm Hnrnpu Cpd Hopx Hoxb8 Hoxd10 Hoxd9 Hsp90aa1 Hsp90b1 Hspa1a Hspa4 Hspa9 Hspd1 Hspg2 Hsph1 Htra4 Dap Icos
Id2 Ido1 Ier2 Ier3 Ifi30 Ifih1 Ifit2 Ifnb1 Ifng Ifngr1 Igf2bp1 Igfbp7 Igsf11 Igsf9b Ikzf2 Il10 Il12rb2 Il18r1 Il18rap Il1r2 Il1rl1 Il1rn Il21r Il23a Il27
Il27ra Il2ra Il2rb Il2rg Il6 Il9r Ildr1 Inhba Ipcef1 Iqcg Iqgap2 Irag2 Irf2 Irf7 Irx2 Isg15 Isg20 Ism2 Itga1 Itga4 Itgam Itgb2 Itih5 Itk Itpr1
Itpr2 Jak1 Jakmip1 Jaml Jcad Jun Kbtbd11 Kcna4 Kcnab2 Kcnb2 Kcnk5 Kctd13 Kdm2a Kdr Kif26a Kin Klf2 Klhl33 Klrk1 Kmt2a Knop1 Kpnb1 Krt1 Krt14 Krt77
Krtdap Lacc1 Lag3 Lamb1 Lamc1 Larp1 Larp1b Larp7 Las1l Lasp1 Lat Lbh Lck Lclat1 Lcp2 Lef1 Lfng Lgals1 Lgals3bp Lgals9 Lgmn Lhx1 Lhx2 Lhx6 Lifr
Lipg Lmnb1 Lmo7 Loxl3 Lpar6 Lpl Lpp Lratd2 Lrch1 Lrp8 Lrrc4 Lrrc58 Lrrc7 Lrrfip2 Lsp1 Ltb4r2 Luc7l3 Lyar Lyn Lysmd2 Lyst Lzts1 Maf Magohb Map1b
Map3k5 Mapk10 Mapk1ip1l Mapk6 Marcksl1 Max Lpcat4 Mc1r Mctp2 Mdn1 Metap2 Metrnl Mettl16 Mettl6 Mex3a Mgst2 Mical1 Mlkl Mmp13 Mmp8 Mmrn2 Mov10 Mphosph8 Ms4a14 Ms4a4a
Ms4a8a Msn Mt3 Mta3 Mtnr1b Muc6 Mx1 Mxd1 Mxra8 Myb Mycbp2 Myct1 Mylk Myo1b Myo1e Nmi Myog Naa15 Naa25 Nab2 Naf1 Ndnf Ndrg1 Nebl Neil2 Nfib
Nfkbia Nhsl2 Niban1 Nid1 Nin Nkg7 Nlrc3 Nmt2 Nol10 Nolc1 Nom1 Nop58 Notch1 Notch3 Npas4 Npdc1 Npepps Nrgn Nrk Nrp1 Nrp2 Nsrp1 Nt5e Nuak2 Nucb2
Nucleolin Nudc Oas3 Ocstamp Odc1 Ogfrl1 Olfm1 Or10g6 Or4d6 Or51i2 Or6f1 Osbpl3 Osm Osmr P2ry4 P4ha2 Pa2g4 Pabpc4 Padi2 Pak2 Pakap Palmd Pag1 Parp11 Parp12
Parp14 Parva Pate1 Patl1 Pax1 Pcdh15 Pcdh17 Pcdh19 Pcdhgc4 Pcgf5 Pcsk5 Pdcd1 Pde1a Pde3b Pde4d Pde5a Pde6a Pdgfa Pdpn Peak1 Perp Pf4 Pfkfb3 Pfn1 Pgd
Ggt1 Pglyrp2 Phax Phlda1 Pik3ap1 Pirt Pitpna Pkp1 Pla2r1 Plaa Plau Plaur Plcb4 Plek Plekha5 Plin2 Plk3 Plod2 Plvap Plxna2 Pmepa1 Pnp Podxl Poglut3 Polr3b
Postn Pou2f2 Pou3f1 Pou6f1 Ppa1 Pparg Ppm1g Ppm1k Ppp1r14b Ppp1r9b Prdm16 Prf1 Prkch Prkcq Prkd3 Prkx Procr Pros1 Prrx1 Psma1 Psmd1 Psmd2 Pstpip1 Pgf Ptgfrn
Ptgr1 Ptgr3 Ptpn12 Ptpn22 Ptprb Ptprc Ptprcap Ptprk Ptprn Ptx3 Pum3 Qsox1 Rab11fip4 Rab19 Rab27a Rab2a Rab7b Rac1 Rala Ralbp1 Ralyl Ranbp2 Rap2b Rars1 Rbbp6
Rbm17 Rbm25 Rbm8a Rbms1 Rbp1 Rbpj Rcn1 Rell1 Rgl1 Rgs7bp Rhbdf2 Rhou Rigi Rnasel Zfp36 Rnf20 Rnf213 Robo4 Rora Rp9 Rrad Rras2 Rrbp1 Rrp12 Rrs1
Rsad2 Rsph9 Rtf1 Rtp4 Runx2 Runx3 Rybp Ryk S100a10 S100a11 S100a4 S100a6 S100a9 S1pr1 S1pr4 Samd15 Samd9l Samhd1 Sash3 Satb1 Scaf4 Cd36 Sclt1 Scrt1 Sdc4
Sec31a Sec62 Sell Sema3g Sema4a Sema4d Sema4f Sema7a Septin6 Serbp1 Serpinb2 Serpine1 Serpine2 Serpinf1 Serping1 Serpinh1 Sfmbt2 Sfpq Sftpd Sgcb Spp1 Sh2d2a Sh3bgrl3 Sh3bp2 Sh3kbp1
Shank1 Shisa5 Sidt1 Skap1 Slc12a1 Slc13a3 Slc15a3 Slc16a1 Slc16a6 Slc17a6 Slc22a15 Slc24a4 Slc25a13 Gda Slc25a22 Slc25a37 Slc2a3 Slc30a1 Slc30a4 Slc38a1 Slc39a10 Slc39a6 Slc43a3 Slc44a2 Slc5a3
Slc6a6 Slc7a13 Slc7a8 Slco2a1 Slco3a1 Sltm Smad1 Smc5 Smim3 Smpdl3b Sncaip Snrk Snx18 Snx20 Socs1 Sod2 Sod3 Son Xdh Sorl1 Sos1 Sox18 Sox4 Sox9 Sp100
Sparcl1 Spata13 Spink5 Spon1 Sptbn1 Sri Srrm3 Srsf2 Srxn1 Ssh2 Stat1 Stat2 Stat4 Stc1 Steap4 Stk17b Stk26 Stk32c Stk39 Stmn4 Stra8 Strip2 Stx4a Styk1 Sumf1
Supt16 Sv2c Syncrip Syt11 Sytl2 Sytl3 Tacc1 Tacr1 Tada2a Taf15 Taf3 Taf4b Taf9b Tanc1 Tapbp Tbc1d1 Tbc1d2b Tbx18 Tbx21 Tcerg1 Me1 Tcf7l2 Tcof1 Tdrd7 Tead4
Tent5a Tes Tex50 Tgfbi Tgfbr3 Thbs1 Thbs2 Themis Themis2 Thumpd1 Thy1 Tiam1 Tie1 Tigit Timp3 Tinagl1 Tlr3 Tlr7 Tlr9 Tm4sf1 Tma16 Tmbim1 Tmem106a Tmem163 Tmem171
Tmem184b Tmem209 Tmem252 Tmem47 Tmem88 Tmprss11d Tmsb10 Tnc Tnfrsf10b Tnfrsf11a Tnfrsf8 Tnfsf10 Tnfsf12 Tnfsf9 Tnik Tnnt2 Tnrc6a Tomm34 Tor1aip1 Tor1aip2 Tor3a Lcp1 Tpr Traf1 Trafd1
Trem1 Treml2 Trerf1 Trex1 Trib2 Trim2 Trim21 Trim25 Trim44 Trim62 Trim8 Trpc5os Trps1 Tsfm Tshz1 Tshz2 Tspan18 Tspan7 Ttll9 Tubb4a Txk Txnrd1 U2af1 Uaca Ubash3a
Ubash3b Ubd Ube2d1 Ube2j2 Ube2l6 Ube2m Ubr5 Ubtfl1 Uchl1 Uchl5 Ucp2 Upf2 Upf3a Usp18 Usp25 Usp7 Utp20 Utrn Vangl1 Vcan Vim Vopp1 Wdfy1 Wdr1 Wipf1
Wnt4 Wnt5a Xaf1 Xylt1 Ybx3 Zap70 Zbtb20 Zbtb32 Zc3h12d Zc3hav1 Zcchc2 Zdhhc2 Zeb2 Zfp422 Znfx1 Zyx
